# Dapagliflozin ((2S)-1,2-propanediol, hydrate)_AsPC-1

Organism: Homo sapiens
Source: Harmonizome dataset Tahoe Therapeutics Tahoe 100M Perturbation Atlas
Set type: drug perturbation
Association: gene-drug perturbation associations by differential expression of gene following drug perturbation
Measurement: gene expression by RNA-seq

Dapagliflozin ((2S)-1,2-propanediol, hydrate) perturbation in AsPC-1 cell line (Tahoe Therapeutics)

Increased expression (100):
POTEF UBA6 PCBP2 TXNRD1 MBOAT2 FLNB PLEC GRB10 PARD3 ABTB2 HSP90AB1 PPP2R2A B4GALT5 ADAM9 BAIAP2L1 HPCAL1 ERRFI1 TIPARP GLS2 LHFPL2 MAP4K4 TPM3 SPTBN1 DPY19L1 FXR1
MYH9 HSPA8 UBC ATP13A3 HMGA1 SMAD3 USP3 NDRG1 XPO1 SQSTM1 NPTN WAC PSD3 NUP58 FMNL2 SLC2A1 ITPRID2 ZNF292 YWHAG FGD4 SEMA4B ARHGAP26 GPCPD1 SLC5A3 SEMA3B
CNOT2 GDA MED13L FTH1 PPP1R15A PGK1 SSBP2 PELI1 NCKAP1 MARCHF6 EPS8 NEK7 PICALM ADAM17 PPP4R1 SPAG9 TBC1D8 SLMAP APP PTK2 RPS18 FGD6 BHLHE40 RPL3 OSBPL9
YAP1 RASA3 CORO1C OLA1 ABHD17C QKI HSPH1 TBL1XR1 SERTAD2 KCMF1 PARP8 AGO2 KDM3A UBE2E2 ATP2B1 TENT2 RCOR1 ACVR1 CD46 YWHAQ KDM6A FAM107B RREB1 CD164 ANKRD11

Decreased expression (100):
TMSB10, CD55, LAMB3, EGFR, ARPC1A, IGFBP3, ITGA2, HERC4, LMO7, GREB1L, LAMA4, RABGEF1, SLC35F3, EFNA5, SMURF1, MAML2, F3, DOCK5, AKAP9, TPT1, VIM, NPSR1, PABPC1, SACK1A, TAOK3,
PTPRR, PRSS3, ANTXR2, RASAL2, ERC2, LRRFIP1, PITPNC1, EHBP1, ARPC1B, PDE4D, GAPDH, GCC2, GFPT1, PMM2, HMGA2, DSG2, PDLIM5, GPRC5A, RABGAP1L, ASAP1, PRELID2, TM4SF1, ZSWIM6, S100A4, INPP4B,
ZBTB20, SLC38A2, FBXO11, DDX60L, GOLGB1, PERP, EIF1, EMP1, RRBP1, HDLBP, BRIP1, CDK13, NBEAL1, MBD5, VCL, DHRS9, MUC17, KLF6, EGR1, ANKHD1, RALGPS2, GULP1, GARS1, UBE2R2, NPC1,
BLZF1, ZCCHC7, SVIL, AP3B1, MYOF, ABL2, ZMYND8, HYCC2, GOLGA4, ARF4, CFLAR, TMBIM1, RIGI, ERGIC1, ARPC2, SEC31A, DPYSL2, FOXP2, SLC2A13, FUT8, KLF3, GDI2, MON2, P4HA1, RPL37A
